Organism: Homo sapiens
Source: Enrichr library LINCS L1000 Chem Pert
Set type: genes differentially expressed after treatment with a drug or compound
Resource: https://clue.io/

Up-regulated or higher (23):
- ATP2B4 (ATPase plasma membrane Ca2+ transporting 4)
- BAMBI (BMP and activin membrane bound inhibitor)
- CA2 (carbonic anhydrase 2)
- CEBPA (CCAAT enhancer binding protein alpha)
- COL4A5 (collagen type IV alpha 5 chain)
- COL4A6 (collagen type IV alpha 6 chain)
- CSTA (cystatin A)
- FOLH1 (folate hydrolase 1)
- GNA15 (G protein subunit alpha 15)
- GRB10 (growth factor receptor bound protein 10)
- GRB7 (growth factor receptor bound protein 7)
- HMG20B (high mobility group 20B)
- IGHM (immunoglobulin heavy constant mu)
- IGKC (immunoglobulin kappa constant)
- MAGEA3 (MAGE family member A3)
- MAGEA6 (MAGE family member A6)
- NOTCH2NLA (notch 2 N-terminal like A)
- PEX11A (peroxisomal biogenesis factor 11 alpha)
- PLAAT3 (phospholipase A and acyltransferase 3)
- PXDN (peroxidasin)
- RAD23B (RAD23 nucleotide excision repair protein B)
- TMSB15A (thymosin beta 15A)
- WFS1 (wolframin ER transmembrane glycoprotein)

Down-regulated or lower (53):
ADORA2B AIM2 ANGPT1 AOC1 CCN1 CCN2 CDC42EP3 CFI COCH CPB1 CXCL8 DCN DUSP5 EGR3 EIF5A EPHA2 ESR1 F5 FKBP11 FOSL1 FRZB GEM GRIA2 HBEGF HOXA10
IER3 ITPR1 LDLR LIF MX2 MYC NELL2 NID1 NR4A2 OAS1 PCOLCE PCSK1 PGAM1 PHLDA1 PLTP PRUNE2 RARRES2 RHOB S100A2 SDC4 SERPINA3 SMAD3 SORBS2 SST TAGLN
TIMP3 TM4SF1 ZBTB20

Gene list: LJP005 BT20 3H-trametinib-0.37
